# CRCGN010_HEPG2_24H:J08

Organism: Homo sapiens
Source: Harmonizome dataset Carcinogenome Chemical Perturbation Carcinogenicity Signatures
Set type: small molecule perturbation
Association: gene-small molecule perturbation associations by differential expression of gene following small molecule perturbation
Measurement: gene expression by L1000 assay

4-(1-methyl-2-oxohydrazino)-1-(3-pyridinyl)-1-butanone 10.05 um perturbation at 24 h in HEPG2 (Carcinogenome)

Increased expression (61):
ABCC5, MAP7, STIMATE, NUDT9, CYCS, E2F2, SQOR, HERC6, CIAO3, P4HTM, EAPP, NOTCH1, NR3C1, AGL, RPL39L, HOXA10, HDGFL3, EPHB2, GFOD1, DYRK3, CHMP6, NOSIP, PRR15L, GSTZ1, EPN2,
BAMBI, RAB21, PRKCH, SHC1, CEP57, GATA3, ZFP36, UBQLN2, BPHL, CEBPZ, ID3, RRAGA, GPATCH8, GPER1, LOC122526780, ZNF589, HDAC4, PCDHB11, JADE2, HLA-DMA, ACVRL1, CNTFR, TPSG1, ZNF248, LUC7L,
CHN1, ZNF143, PRMT1, THBS3, GCGR, REM1, NRBP1, ZSCAN16, CCL21, NSD1, WFS1

Decreased expression (35):
- PCNA (proliferating cell nuclear antigen)
- KDM3A (lysine demethylase 3A)
- ADI1 (acireductone dioxygenase 1)
- DSG2 (desmoglein 2)
- CDC25B (cell division cycle 25B)
- PCCB (propionyl-CoA carboxylase subunit beta)
- MRPS2 (mitochondrial ribosomal protein S2)
- DNAJA3 (DnaJ heat shock protein family (Hsp40) member A3)
- HERPUD1 (homocysteine inducible ER protein with ubiquitin like domain 1)
- ITFG1 (integrin alpha FG-GAP repeat containing 1)
- CNDP2 (carnosine dipeptidase 2)
- OXA1L (OXA1L mitochondrial inner membrane insertase)
- LYPLA1 (lysophospholipase 1)
- COG2 (component of oligomeric golgi complex 2)
- SLC7A5 (solute carrier family 7 member 5)
- VAT1 (vesicle amine transport 1)
- TLCD3A (TLC domain containing 3A)
- TM9SF3 (transmembrane 9 superfamily member 3)
- PDZD2 (PDZ domain containing 2)
- VDAC1 (voltage dependent anion channel 1)
- PPOX (protoporphyrinogen oxidase)
- NGRN (neugrin, neurite outgrowth associated)
- SLC35F2 (solute carrier family 35 member F2)
- PRPF4 (pre-mRNA splicing tri-snRNP complex factor PRPF4)
- PPP2R5E (protein phosphatase 2 regulatory subunit B'epsilon)
- C2CD5 (C2 calcium dependent domain containing 5)
- SCAND1 (SCAN domain containing 1)
- CD58 (CD58 molecule)
- ITGB1BP1 (integrin subunit beta 1 binding protein 1)
- HSD17B11 (hydroxysteroid 17-beta dehydrogenase 11)
- TCN1 (transcobalamin 1)
- CP (ceruloplasmin)
- NOP56 (NOP56 ribonucleoprotein)
- RAP2A (RAP2A, member of RAS oncogene family)
- CDK5RAP1 (CDK5RAP1 mitochondrial tRNA methylthiotransferase)
